Organism: Homo sapiens
Source: Harmonizome dataset LINCS L1000 CMAP CRISPR Knockout Consensus Signatures
Set type: gene perturbation
Association: gene-gene associations by differential expression of gene A following perturbation of gene B
Measurement: gene expression by L1000 assay

Increased expression (250):
S100P, MMP7, CLDN3, TMEM158, LTF, INHBA, ACTA1, METRN, HS2ST1, TNNT1, SATB2, DLK1, AZGP1, SERPINF1, DHRS2, GABRP, MYBPC1, KRT19, PDLIM3, ITM2C, CKM, PYCARD, IRS2, FABP7, FXYD3,
DES, SLC2A5, MB, CXCL3, DSP, ABAT, OLFM4, TTN, RUBCNL, DNMT3A, RAMP1, CEACAM1, MSMB, CEMIP, KLHL41, LCN2, AOC1, CTSD, TNNC2, SMPX, NEBL, RTN2, CALB1, CXCL1, HOMER3,
PEG3, HMOX1, MYL2, VEGFA, SLC38A1, PRUNE2, TFF1, PCP4, SLC5A6, RCAN1, HSPA1A, NRCAM, SFRP4, WASHC4, GPM6B, CRYAB, DNAJC12, ASS1, TNNC1, PLCB1, YBX3, CDH1, COBL, CCND2, APOD,
KHDRBS3, TARP, IPO13, MYH2, STK26, SCUBE2, PMP2, LGR5, POSTN, COG7, FERMT1, PTPRD, H1-10, MYL1, INAVA, PARM1, DACH1, ABHD2, CCNA1, PAK1, SULF1, PLN, ARID4A, HLA-DQA1, PLIN2,
ACTC1, CORO1A, ISG20, SH3BGR, TNNI2, SPAG1, TACC2, MDK, NCAM1, CHD7, USP18, CSRP3, GREB1, TMEM176B, FOSL2, KRT14, TSPAN8, KRT15, RARRES1, SORBS1, SLN, IFIT1, GFAP, DTNA, PRSS8,
HSD11B2, TPPP3, HSPA2, CEL, CCN2, BAMBI, PAGE4, CST1, QPCT, SCG5, WDR7, MAP9, LYPD1, GARS1, DEFA4, PTP4A1, BTG1, PDLIM5, PITX3, ACTN1, GDF15, TNFAIP3, PRTN3, SCGB2A1, PTPRO,
F3, GALNT1, CHAC1, SLC39A8, FSCN1, NT5E, MYBPC2, STEAP1, YWHAH, CHST2, POU4F1, KBTBD11, CXCL5, FAM169A, CYBA, CEBPB, PADI2, SEZ6L2, CTNNA2, TRH, NFATC3, CFB, PTK2B, DIPK1A, TGFA,
PARP12, MSLN, UBE2L6, LXN, PCSK1N, RRAGA, PKP2, PIEZO1, KANK1, KLK11, GPX7, AMDHD2, SYNE3, H1-2, KLF5, SCN3A, CLTB, NOX1, ATP6V0D1, MX1, KRT7, SINHCAF, SYNM, LEFTY1, ATP2A1,
ENC1, LPAR6, TPM3, SCRG1, TSPYL5, SLC19A2, PLGRKT, PRKCB, TMEM176A, TP53I3, TPD52L1, CEACAM8, TRIM29, ZFPM2, PNMA2, IL17RB, KRAS, HEPH, CAPN2, CUX2, CLEC11A, LIMK2, EFNA1, CLDN8, NARS1,
MUC2, SERPINB2, ARRB2, FABP1, GADD45A, GSDMB, CLDN4, CA3, RAD23A, KRT23, AGT, AOPEP, MYH3, MUC5B, ATF3, TSPAN7, RGS10, PROX1, TDRD7, IFRD2, CYRIA, ME3, AGAP1, HTRA1, DDAH1

Decreased expression (249):
SSBP2, CLU, AKR1B10, ATP6V1D, DNAJA3, IKBKE, TIMM22, FIS1, NRN1, SPINK2, CASP2, NTS, ALDH1A1, ANXA5, BST2, JADE1, OXA1L, BEX3, CXCL9, ADM, DEFB1, ANXA10, AKR7A2, ADIRF, GSTM3,
RALB, MYH10, PLA2G2D, TMSB15A, ITM2A, IDO1, CCL19, RGS5, LAPTM4B, GPX3, SELENOP, EFEMP1, EGLN3, AKR1C3, HILPDA, CD40, PRKAR2B, GNG11, UCHL1, MAGEA3, HOXC6, DSE, CFH, FOXF1, ZNF160,
CARMIL1, RDX, CSF2RB, AUTS2, NUSAP1, ZMYND8, ASPH, PTK2, PRDX1, CTSC, RBMS3, PKD2, SREBF1, FUT8, SERPINB9, EHD2, LAMC1, DNMT3B, MTHFD1, NDUFB1, CYB5A, GSTA1, LIMCH1, SNX5, CADM1,
CA9, PRDX2, TFPI, ECHDC3, BTBD3, CPVL, ZNF721, DIP2A, RUFY2, EIF4B, SVEP1, PHACTR2, DAAM2, CXCL14, AQP1, DEFB4A, CDKN1C, RPS17, SELP, HELLS, VWF, SLC3A1, DDX21, SYNPO, FAM13A,
DCXR, DEPP1, PRR11, PCGF2, CD164, KIF20A, AK4, SLC6A8, AMIGO2, ABCC4, WWC3, SNX11, HNRNPL, CDKN2C, CTTN, ENPP2, LOXL2, SPRR3, TSPYL1, SFRP1, LYZ, INSIG1, KRT18, STT3A, SEC14L1,
FRY, TRAM1, PLS3, GIMAP5, MET, COMMD10, MT2A, HAPLN1, LRIG1, FGFR1, SERPING1, NNMT, GUSBP3, RDH11, FOXD1, RPS5, OLFM1, ALDH18A1, HPGD, HLTF, PXDN, ALDH2, PASK, NID1, SLC2A1,
FUCA1, ARHGAP29, CCL17, SMARCA1, TNC, GBE1, EIF2S3, UBB, MAP3K7CL, LRRC17, ATP6V1A, GIMAP4, LMO3, RNASE1, CCR7, SFTPA2, BMX, PIAS3, ECE1, RWDD1, RAB38, LOX, CBX1, MECOM, TM9SF3,
MYO1C, GP1BA, SRSF1, PGM1, COX7B, NOTCH2NLA, RBM3, CHSY1, VTI1B, AKR7A3, UBE2E3, FXYD2, SCD, AFF1, SLC46A3, TRAF1, SERPINB3, EBI3, POLR1B, EFNA5, DPYD, KAZN, PURA, BHMT, FBXW12,
F2R, DCPH1, AXL, FGFR3, PLIN1, RAB20, AKAP8, BCL11A, LTA4H, THBD, CHMP6, FSTL1, LRP8, ERGIC3, MAOA, ITGBL1, MYOC, COX7C, GLTP, PEX3, RAMP3, PTMA, ABLIM3, CBX6, STOM,
MTCL1, FBN2, TM4SF4, FAM3C, TNFSF10, L1CAM, ATP5PD, BHMT2, DAD1, ID1, JAM3, CAV2, TMEM165, DDX17, MAN2A1, SPRR2B, CST3, LHFPL6, PLA1A, F5, MMRN1, AUH, NUP43, ARHGAP19

Gene set: KLRC4
killer cell lectin-like receptor subfamily C, member 4. Natural killer (NK) cells are lymphocytes that can mediate lysis of certain tumor cells and virus-infected cells without previous activation. They can also regulate specific humoral and cell-mediated immunity. NK cells preferentially express several calcium-dependent (C-type) lectins, which have been implicated in the regulation of NK cell function. This gene is a member of the NKG2 group of genes that are expressed primarily in natural killer (NK) cells. These family members encode transmembrane proteins that are characterized by a type II membrane orientation (have an extracellular C-terminus) and the presence of a C-type lectin domain. This family member is located within the NK complex, a region that contains several C-type lectin genes preferentially expressed in NK cells. Read-through transcription exists between this gene and the downstream KLRK1 (killer cell lectin-like receptor subfamily K, member 1) family member. [provided by RefSeq, Dec 2010] (NCBI Entrez Gene Database, 8302)
Link: https://ncbi.nlm.nih.gov/gene/8302
